# A549 BARASERTIB 100NM 72H

Organism: Homo sapiens
Source: Enrichr library Sciplex Drug Perturbation Signatures 2025
Set type: genes differentially expressed after treatment with a drug or compound
Resource: https://jaspar.elixir.no/

Up-regulated or higher (499):
EGR1, NBEA, COL18A1, CEACAM1, CSTPP1, ABL1, LIMA1, TNFRSF10B, NQO1, SMYD3, SLC25A13, DNM1, RNF145, ETNK1, COL4A5, BHLHE40, LAMP2, PAQR5, LDLR, PEX26, TANC2, ARHGAP18, KCTD1, TRPC1, NAV1,
ATOSA, DENND1B, TPM4, ANKIB1, ZFP36L1, CCNG1, CCNJL, NEDD4, MATN2, APP, PRKAR2A, ARHGEF28, CNTN1, VTI1A, CYBA, TCP11L1, PATJ, PDE7A, RPS27L, SLC35B4, DNAH14, STRA6, PLAAT3, EXOC4, TMF1,
ITGAV, SLC30A9, MAP3K14, PACS1, LGALS3BP, RBM25, ANKRD17, CD58, CDC50A, CPEB2, NR5A2, CAMSAP2, SPATS2, RTN4, ELF3, RAPH1, S1PR3, RRM2B, GCNT2, SYAP1, CPLANE1, FBXL20, CLU, ETV3, ZDHHC21,
TSKU, FOCAD, COL4A4, FCHSD2, PLEKHG2, SLC38A1, ZNF33A, BCL2L1, ELMO1, GLG1, PROC, SLC7A5, AUTS2, KIF1B, LRRK2, FBXO33, SIPA1L3, SLC7A11, RERG, KLHL5, HIF1A, HEATR5A, PCMTD1, TSPAN15, LRMDA,
TRIO, ATRX, FAM222B, TIPARP, MEF2D, PRKN, CST1, ATP2B1, CCPG1, MLLT10, ZBTB4, GOLM1, GAB2, SPATS2L, EREG, EEA1, FRMD5, CCNT2, BAX, PLPP3, ALPK2, TIMD4, TACC1, MAP1B, UBE2H,
ERN1, ELOVL7, CD151, TMCC1, MAML2, AKAP10, CPEB4, TCF12, USP49, MRC2, SLC38A2, GLS2, NRP2, ITSN2, C1RL, PTP4A1, FRMPD1, NFE2L2, CHGB, PPP1CB, SLC5A3, TNFAIP1, PCYOX1, ATP1B1, NRP1,
DIXDC1, GPX2, PHF21A, UBL3, TSG101, BOD1L1, ARHGAP12, VMP1, SNX4, BCAR3, CFH, GABARAPL1, PPM1D, CTSD, SLC20A1, VASP, ANXA4, GON4L, TNS3, IL1R1, JUP, DPYSL2, MAP4K3, CST3, NRCAM,
ARL15, GTF2IRD1, ALDH1A1, VPS8, CWC25, SLC35F3, AFF1, MYADM, ZKSCAN1, PTBP3, KIAA1217, LATS2, FN1, ERRFI1, MAST4, BICDL1, CTSS, PTGR1, STAT3, PNISR, ARHGAP5, SPPL3, SYT1, GCC2, BRWD1,
UBXN2A, CDPF1, LDLRAD4, MAPRE2, PCSK5, LIPH, FOSL1, PNPLA7, ARHGEF3, MARF1, COQ8B, RIPK2, BCLAF3, ARF4, ESCO1, ASPH, MAPK10, CREB3L2, MAPK9, AK1, MKLN1, SETBP1, TMEM117, TBCK, KDM5B,
WDR45B, B4GALT1, MAST2, NR4A1, TNPO1, CD59, AFF4, GRIN2B, UEVLD, FAM135A, GPRC5A, SH3KBP1, KIF3C, TMTC2, EPHX1, CA12, PREPL, AKR1C1, THSD4, EVA1C, RNF217, MYH9, PTPRJ, DEGS1, PRR14L,
YWHAG, ARIH1, ABCC3, AKR1B10, NUAK1, CSRP1, AKAP13, HMGCS1, PPP6R2, CNNM1, USP36, TNFSF15, GOLPH3, FOSB, FLOT1, TRRAP, RETSAT, SREBF2, LPP, PSME4, ANK3, TLE5, ADCY9, RPRD2, PTPRK,
NCOA1, NFAT5, TNFRSF10D, STX6, SFT2D2, PARD3, ETF1, CYSTM1, HIP1, BMPR2, MDM2, SMARCA1, SFTPA2, PDXK, ANKRD44, CAMK1D, BBC3, MBNL2, PCSK6, AOPEP, NUAK2, MTHFD1L, MAP2K5, RASAL2, GOLM2,
COPB1, PRKD2, OSMR, EEIG1, EVI5, ABCC4, ALG13, SQSTM1, AMBRA1, BMPR1B, VOPP1, COL4A3, SIK3, CD24, PICALM, CSAD, GNA13, IL15, IGSF1, ZNF292, UTY, SYNJ2, NCEH1, FBXL17, PLCB1,
CLIP2, MAML3, SLC6A6, CUEDC1, TEAD1, ABTB3, UPF3B, FXYD2, TMEM135, HSPG2, CTPS1, ZNF248, PHKB, SRPX2, TXNRD1, CAPN2, CHD9, TRIP4, DNAJC3, GDF15, FHIT, ANXA5, DOP1B, NSD1, NR1D2,
H3-3B, ARHGAP9, MYOF, MRTFA, CYRIB, MEF2A, AGFG2, DST, SERPINE1, GAA, EXOC6B, LRP10, EHBP1, TM4SF20, LRCH1, METTL8, BICC1, SPECC1, MORC2, SMG5, SMIM14, CNPY3, ABCC1, MALT1, MEGF9,
TRAM1, SLC35F5, NPEPPS, RBMS2, UNC13B, MGLL, PTPRS, CLIP4, UBE2K, SEPTIN6, SORT1, HLA-E, UGDH, FGD4, SPIRE1, BTAF1, HECTD4, FAM13A, ZNF609, SLC30A6, ASAP1, SERPINB1, APPBP2, PGM2L1, TTC6,
NAMPT, TMEM131, ERC1, CYTH3, UACA, WWP1, SGMS1, ARHGEF12, TAPBP, SMOC1, DDIT3, SEMA4G, SOX4, CLINT1, MROH1, FBXO22, ORAI2, RALGAPB, DIP2C, HECTD1, NEDD9, C2CD3, RNF19A, DOCK4, BAZ2B,
IRAK2, ESYT2, PLCXD3, FMNL2, SVIL, ARL4C, DHTKD1, SENP5, IGFBP4, EGFR, RESF1, FUT8, CFLAR, NPY1R, FASTKD1, TPD52L1, PCNX1, ATG16L1, SERINC5, PAPPA, BMERB1, YWHAZ, NR6A1, FBXL7, FRMD3,
RIOK3, KLF7, MFGE8, SEC24B, RABGAP1, AKR1B1, DSTN, ZSWIM5, TIGAR, PTPRM, TMLHE, BNIP3L, DUSP5, UBE2D3, RALGAPA2, ATXN3, CHMP4B, PLD3, LITAF, KANK1, USP15, MED14, ERC2, RPS25, N4BP2L2,
RHOQ, SYTL2, ZBTB20, TTC3, GLYAT, ATAD2B, FNBP1, ZBTB35, AVEN, RICTOR, SDCCAG8, NAPEPLD, TBC1D8, CALCOCO2, JMJD1C, GNG12, RERE, PCDHB16, PLPP1, AVPI1, FGD6, PLOD2, NRG1, SLC2A13

Down-regulated or lower (500):
AAGAB AATF ABCC2 ABI1 ABL2 ACACA ACBD6 ACLY ACTG1 ACTN4 ACTR2 ADGRG6 AGR2 AKAP12 AKR1C2 AKR1C3 ANLN AP2B1 AQR ARHGAP11B ARHGAP21 ARHGAP26 ARHGDIA ARID2 ARID4B
ASH1L ASPM ATAD2 ATP2A2 ATP5MC2 ATXN1 AURKA BABAM2 BAZ1B BIRC6 BLVRB BRCA1 BRD8 BRI3BP BRIP1 BSG CACNA1D CACNG8 CALR CALU CAMKMT CANX CAPNS1 CAPZB CCDC57
CCDC88A CCND1 CCNI CCT3 CCT7 CDK6 CENPF CENPK CENPP CEP128 CFAP44 CHCHD2 CIP2A CLASP1 CLIP1 CMIP CNKSR3 CNOT10 CNOT4 COMT COX6A1 COX8A CPT1A CRIM1 CSGALNACT1
CTBP2 CTCF CTDSPL2 CYB5B DARS1 DCAF7 DDB1 DDX46 DEK DENND1A DENND4C DENND5B DHDDS DIAPH3 DIS3L2 DNA2 DNAJA1 DNAJC5 DNM1L DOCK7 E2F3 EDF1 EEF1D EFNA5 EIF2B3
EIF2S2 EIF3I EIF4G1 EIF5B ELF2 ELOF1 EML4 ENAH ENO1 ENOSF1 EP300 EPS8 ETV6 EWSR1 EXT1 EYA3 EZH2 FAF1 FAF2 FANCA FANCI FANCL FBXO11 FBXO42 FGG
FILIP1 FLNA FLNB FNDC3B FOXK1 FTH1 FTL FUS GAPDH GAREM1 GART GCLC GFPT1 GGNBP2 GLI2 GNAI1 GNPDA1 GOLGA4 GPATCH4 GPATCH8 GPC6 GPCPD1 GPHN GPRIN3 GRB2
GSE1 GSK3B HACD3 HEATR1 HIBADH HJURP HNRNPC HNRNPF HNRNPH1 HNRNPU HNRNPUL1 HP1BP3 HSD17B11 HSP90AA1 HSP90AB1 HSP90B1 HSPD1 IGF2BP1 IGF2BP3 IGFBP3 IMMP2L INTS10 INTS7 IPO7 ITGA3
ITGB1 KANSL1 KDELR1 KIAA0319L KIAA1328 KIAA1549 KIAA1958 KIF11 KIF14 KIF18B KIF4A KIF5B KLHDC10 KPNB1 KRT18 KRT7 KRT8 KRT81 KYNU LAMB1 LARGE1 LARP1 LARP4 LCORL LDHA
LDHB LGR4 LIMCH1 LIMD1 LLGL2 LMBR1 LOC112694756 LPGAT1 LRBA LRIF1 LRP6 LSM14A LUC7L3 MACROD2 MAP3K20 MAP4 MAP7 MARK3 MCM4 MCU MED13 MED13L METTL16 MKI67 MLLT3
MPG MRPL13 MRPS34 MTDH MTHFD1 MTUS1 MUC5AC MUSK MYO10 MYO19 MYO1E NAP1L1 NCAPD2 NCAPG2 NCOA3 NCOR1 NDUFAF2 NLK NOP56 NOP58 NRDC NSD2 NSMCE2 NSRP1 NUCKS1
NUP160 OGA PABPC1 PAFAH1B1 PARK7 PARN PAWR PBRM1 PCDH9 PCED1B PCNX2 PDE10A PDE4B PDE8A PDIA3 PDIA6 PDLIM5 PDPR PDS5A PEAK1 PFN1 PHACTR4 PHB2 PHC3 PHF3
PHGDH PHTF2 PI4KA PIBF1 PKM PKN2 PKP4 PLA2G4A PLD5 PLEC PM20D1 PMEPA1 POLA1 POLK POLR1A POTEF POU2F1 PPCDC PPM1G PPP2R5E PPP3CA PPP6R3 PRC1 PRDX1 PRKCA
PRKDC PRPF40A PRPF8 PRR11 PRRC2C PSMD11 PSMD2 PTBP1 PTBP2 PTCD3 PTGES2 PTGES3 PTK2 PTMA PTMS PUM1 PUM3 RAB33B RABEP1 RABGAP1L RABL6 RAD18 RAD21 RAD51B RALY
RANBP17 RBL1 RBM28 RBM47 RBMX RDX RFWD3 RHPN2 RNASE12 RNF111 ROBO1 ROCK2 RPL11 RPL12 RPL13A RPL15 RPL18 RPL19 RPL23 RPL23A RPL27A RPL28 RPL32 RPL35 RPL37
RPL37A RPLP0 RPLP1 RPLP2 RPS11 RPS12 RPS16 RPS2 RPS21 RPS29 RPS3 RPS5 RPS6 RPS6KA3 RPS7 RPS8 RPSA RPTOR RRM1 RUVBL2 S100A6 SBF2 SBNO1 SCD SEC11A
SEC63 SENP6 SERBP1 SETD5 SETDB1 SFSWAP SH3D19 SH3PXD2A SHTN1 SIL1 SKA2 SKIL SLC12A2 SLC12A9 SLC1A5 SLC22A3 SLC39A11 SLC3A2 SLIT3 SLTM SMAD2 SMAD3 SMARCC1 SMC3 SMC4
SMG1 SMG6 SMIM44 SND1 SNRNP200 SNRPB SNRPD2 SNRPD3 SPIDR SPTBN1 SRPK2 SSH2 ST6GAL2 STIL STK32B STRN3 STX8 SUMF1 TAF1 TAF15 TAF2 TANC1 TANGO6 TAOK1 TBC1D5
TBL1X TBL1XR1 TCF7L2 TCP1 TET3 TFAP2A TFRC THADA TK1 TKT TLN1 TM4SF1 TMEM120B TMEM87A TMOD3 TMSB10 TNPO3 TOP2A TOPBP1 TP63 TPCN1 TPI1 TPR TPX2 TRAF3
TRIM28 TRIM33 TRIP12 TRPC4AP TRPM7 TTC21B TTF2 TUBA1B TUBB TUBGCP5 U2SURP UBA2 UBB UBE2D2 UBE2E2 UBL4A UBR5 UBTF UCK2 UHRF2 USP3 USP32 USP9X UVRAG VCP
VIM VKORC1L1 VPS13B VPS54 VPS72 VRK1 WDR43 WIPF2 WNK1 WWOX WWTR1 XIAP XPO1 XRCC5 YIPF5 YWHAB YWHAE ZFAND3 ZFHX3 ZFR ZNF146 ZNF207 ZNF638 ZRANB3 ZSWIM7
